Organism: Homo sapiens
Source: Enrichr library Table Mining of CRISPR Studies
Set type: hits from tables of published CRISPR screens

Genes (17):
- SAMD1 (sterile alpha motif domain containing 1)
- TRAJ49 (T cell receptor alpha joining 49)
- DUX4 (double homeobox 4)
- TRAV7 (T cell receptor alpha variable 7)
- TRDJ2 (T cell receptor delta joining 2)
- SACK1G (scaffolding CK1 anchoring protein G)
- TEAD4 (TEA domain transcription factor 4)
- OR10G6 (olfactory receptor family 10 subfamily G member 6)
- ARHGAP5 (Rho GTPase activating protein 5)
- ATP7A (ATPase copper transporting alpha)
- GTF2IRD2B (GTF2I repeat domain containing 2B)
- PHYHD1 (phytanoyl-CoA dioxygenase domain containing 1)
- DRD2 (dopamine receptor D2)
- MCTP2 (multiple C2 and transmembrane domain containing 2)
- ARHGEF35 (Rho guanine nucleotide exchange factor 35)
- JCAD (junctional cadherin 5 associated)
- ARL17B (ARF like GTPase 17B)

Gene list: Tetranucleotide strs promoter core scale, PMC5887250 (Table2)
Study: PMC5887250
